# CPC005 A375 24H-zamifenacin fumarate-10.0

Organism: Homo sapiens
Source: Enrichr library LINCS L1000 Chem Pert
Set type: genes differentially expressed after treatment with a drug or compound
Resource: https://clue.io/

Up-regulated or higher (42):
APOOL, NRIP3, MPZL1, ATP1B1, NPHP4, LOC440434, NQO2, DGCR6L, AGL, FSD1, IL16, YRDC, HNF4A, CLN8, CDC14B, EI24, TXNRD1, JMJD7, YME1L1, BRCA2, IQSEC3, NR4A2, CYP2E1, TBC1D1, PTMA,
HUS1, APOC4, CRYGB, CRYGA, ITGB1BP1, FBXO9, NUDT7, ADAP1, PTPRF, EXOSC4, CAPZA2, CRYGC, RPAIN, HUNK, GNG5, ASGR2, KAT8

Down-regulated or lower (26):
ANO10, APBA1, ARHGAP35, ASMT, ATXN7L1, C2, CAPN6, CDK13, CEP131, CHMP1B, CIB2, CNPY2, CRB1, CYP51A1, DLEC1, DMWD, EED, EPOR, FAM215A, GABRP, GATA3, GRWD1, HCG4, NOSIP, RALGDS,
SLC14A2
